Organism: Rattus norvegicus
Source: Enrichr library Aging Perturbations from GEO
Set type: genes differentially expressed between older and younger samples
Resource: http://www.ncbi.nlm.nih.gov/geo/

Up-regulated or higher (322):
Fbln5, Rpl5, Bex3, Egr1, Rpl19, Plpp1, Sfxn3, Ephx1, Pmepa1, Rpl8, Rpl21, RT1-Cl, Msmo1, Myl6b, Txnip, Fn1, Jun, Vezf1, Rps29, Rpl32l3, Rpl9, Cpt1a, Acvrl1, Rps23, Rpl12,
Nucb1, Rpl10a, Rpl17, Cacna2d1, Pabpc4, Crtap, Use1, Eif3d, Rbm39, Rps27l, Nfib, Gsta1, Fzd1, Nupr1, Serpine2, Rpl10, Cd151, Rps7, Rpl37, Nfix, Plod2, Rps26, Cx3cl1, Gnai2, Tuba1a,
Rps16, F2r, Rps4x, Cited2, Fstl1, Tmsb4x, Aldh2, Rpl18a, Fzd2, Tmem47, Ctsb, S100a4, Rps27a, Pygb, Tsc22d1, Ubc, Loxl1, Rpl41, Tubb5, Tuba1c, Tmem59, Pea15, LOC100363434, Rpl27a, Aebp1,
Acta1, Rcn3, Rps15a, Spint2, Serpina3n, App, Tuba1b, Fmod, LOC100361259, Cpe, Lamp1, Sptan1, Myl12a, Rpl13a, Prnp, Grb14, Rpsa, Rpl28, Efemp1, Rps18, Lgals3bp, Inf2, Bgn, Tprg1l, Rack1,
Actg1, Btg1, C1s, Kcnj8, Rps17, Rpl18, Pja2, Rab11fip3, Klf6, Cxxc5, Rpl31, Timp2, H1f0, Id3, Gda, Rps9, Ppia, Dnpep, Rplp0, Eef1g, Cd9, Comp, Vcam1, Atp6v0c, Rpl8l1,
Eef1a1, Mgp, mt-Co3, Vim, Bmp6, Crip2, Arpc1b, Gng5, LOC100362049, Rpl27, Igf2r, Gas6, Fau, Pfn1, Wfdc1, Dtd1, Rabac1, Rbpms, Rps21, Anapc4, Rpl4, Ppt1, Lgals1, Ppib, Rrad,
Tomm6, Tom1l2, Mfge8, Mt1a, Atp6v1f, Rps12, Tspan3, Cd74, Ctdsp1, Gstp1, Psme1, Slc25a4, Svil, Itgb1, Serinc3, Traf3ip2, Akr1b1, Snrpel1, Rps6, Icam1, Pawr, Ltbp2, Ccn1, Rpl29, Anxa1,
Clu, Rpn2, Ptma, Cltc, Aplp2, Rpl14, Cd59b, Myl9, Grn, Tpt1, Kiaa0040, Gabarap, B2m, Bnip3l, Aqp1, Foxn3, Slit3, Rab6a, Mrfap1, Pdlim1, Rpl24, Adarb1, Rpl26, C1r, Rplp2,
Atp1b3, Akr1a1, Cfb, Rpl23, Aprt, Ifitm3, Ptpn21, Tagln, Pla2g2a, Rpl6, Cd200, Lxn, Timp1, Oat, Myl12b, Rps3a, Cryab, Prkcd, Rps19, Rpl11, Tbxa2r, LOC687048, Nedd4, Rps14, Gyg1,
RT1-Da, Cyb5r3, Vps29, Arhgap1, RT1-A, Tgfb1, Nexn, Rpl17-ps1, Calm1, Mmp23, Postn, Becn1, Rpl23a-ps20, Sod3, Cpq, Chn2, Rpl7a, Spp1, Rab11b, Rps10, Snrpn, Rps3, Pomp, Tcn2, Rps24l7,
Rpl22, Ahnak, Cspg4, Sdcbp, Kank2, Phldb1, Tjp1, Mt2, Sparcl1, Zfp36l1, Notch3, Npr1, Rps8, Cd63, Foxs1, Ptgis, Ubb, Pam, Tln1, Anxa2, Gpx3, Dusp6, Itga1, P2rx1, Fblim1,
Rpl35, Ftl1, Gaa, Rpl15, Nek7, Gpx1, Ece1, Vmp1, Actn4, Cnn3, Id2, Slc6a6, Mafk, RT1-T24-4, H3f3b, Vamp3, Tcta, Ltbp1, Hnrnpk, Gns, Pgm5, Psmb1, Asb2, Itm2b, Pln,
Gng10, Rpl39, Serpine1, Rpl12l2, Des, RT1-CE16, Junb, Rps25, Ubxn1, Rps5, Cst3, Mrps6, Gja5, Jph2, Fth1, Uchl1, Sncg, Csrp1, RT1-CE12, Cox4i2, Tns1, Hip1

Down-regulated or lower (277):
Cycs Atp5pb Hspd1 Adissp Acox1 Map1lc3a Sdha LOC100361879 Hspa5 Atp5pd Ndufb6 Cox8a Ndufc1 Atp2a2 Insig1 Gmpr Myh11 Pdk2 Lox Tecr Obp3 Slc25a20 Alad Atp5f1c Cdo1
Ldha Pdha1 Slc25a1 Ube2j2 Casq2 Prkar2b Ndufa3 S100a10 LOC501503 Gde1 Ndufb10 Serinc1 Cpt1b Ndufb4 Timm23 Suclg1 Hspa8 Fh Ndufa6 Mif Timm17a Atp1a2 Tpi1 Rpl19l4 Acadvl
Acy1 Acaca Col15a1 mt-Co1 Psma7 Gnas Hspa1a Dynll1 Slc25a3 Acta2 Hspa1b mt-Cytb Acat2 Uqcrc2 Atp5f1d Hbb-b1 Prdx3 LOC100233206 Aifm2 Tpm2 Taldo1 Hsph1 Pex6 LOC361942 Ndufb2
Dlst Ywhag Slc2a4 Plin2 Scd3 Etfdh LOC499182 Cox6a1 Thrsp Coa5 Mpc1 Ndufs7 Ces1d Gpd1 Psmb4 Adrb3 Hspe1 Ptp4a1 Picalm Trap1 mt-Co2 Cox7b Acaa2 Mdh1 Col3a1
Cfd Ndufb9 Grpel1 Cox5b LOC100362110 Atp5f1a Cebpb Rgcc G0s2 Cpt2 Pkm Pcyt2 Me1 Aco1 C1qbp Sh2b2 Col1a1 Mtch2 Actg2 Plaat3 Uqcr11 Eno1 Olr1469 Serpinh1 Rpl36
Coxfa4 Cxcl14 mt-Atp6 Ndufs4 Xdh Slc4a4 Sod1 Ppif Mdh2 Pc Alpl Omd mt-Nd1 Ckm Cidea Dlat Cat Auh Col1a2 Col5a1 Gstm7 Klf9 Bsg Cox5a Echs1
Tnfrsf11b Hadhb Ndufb5 Aspg Pmp22 Ppp2r5a Ybx1 Atp5po Dgat1 Dnaja1 Gapdh Hadha Ndufab1 Lyz2 Scd Decr1 LOC499355 Gpd2 Fmo1 Huwe1 Psap Lpl Pfkl Mylk2 mt-Nd2
Ndufv3 Gsto1 Phb1 Col4a5 Sparc HBA1 C4b Uqcrfs1 Ldhb Ech1 Eif4e2 Eln P4ha1 Hsp90aa1 Atp5f1b Tufm Lgals3 Cd36 Cd36l1 Pgam1 Tmbim6 Lamc1 Eif4g2 Cyc1
Fabp5 Idh3g Flot1 Lrrc59 Gys2 Ndufa5 Aldoa Acadl Lipe Sh3kbp1 Acly Ybx3 Dbi Fasn Pdk4 Cluh Acadm Hspb1 Aqp7 Impa2 Ctbp1 Fabp4 Pck1 Gpx4 Slc16a1
Ndufb11 Eci1 Raf1 LOC100366233 OLR1696 Phb2 Hsp90ab1 Bckdhb Errfi1 Etfa Pygl Acads Ctsd Col5a2 Nme2 mt-Nd5 Cnn1 Ndufb3 Nat2 Acsl1 Arf1 Glul Hbbl1 Cox6b1 Ucp1
Atp5f1e Cox8b Hsd17b12 Kctd13 Ndufs6 Tkt Cox4i1 Ndufs8 Ddx3x Rbp4 Ppp2ca Hk2 Agt LOC257642 Cbx1 Dnajb1 Hr Pex19 Fabp3 Cox7a2 Mgst1 Pdhb Idh2 Slc25a5 Acsl5
Tmem79 Cs Slc27a1

Gene set: Rat thoracicaorta 3 months vs 28 months GDS3077 aging:121
Study: GDS3077
